Gene list: CPC015 HEPG2 6H-domperidone-10.0
Species: Homo sapiens
Database: Enrichr library LINCS L1000 Chem Pert
Set type: genes differentially expressed after treatment with a drug or compound
Resource: https://clue.io/

Up-regulated or higher (68):
- DSP (desmoplakin)
- RACK1 (receptor for activated C kinase 1)
- CIZ1 (CDKN1A interacting zinc finger protein 1)
- ERAP1 (endoplasmic reticulum aminopeptidase 1)
- DGCR6L (DiGeorge syndrome critical region gene 6 like)
- ADAM18 (ADAM metallopeptidase domain 18)
- ZNF783 (zinc finger protein 783)
- CACNB1 (calcium voltage-gated channel auxiliary subunit beta 1)
- BLOC1S1 (biogenesis of lysosomal organelles complex 1 subunit 1)
- PLSCR1 (phospholipid scramblase 1)
- APOOL (apolipoprotein O like)
- MISP (mitotic spindle positioning)
- TLL1 (tolloid like 1)
- EPS15 (epidermal growth factor receptor pathway substrate 15)
- ZNF79 (zinc finger protein 79)
- CEP135 (centrosomal protein 135)
- NOC2L (NOC2 like nucleolar associated transcriptional repressor)
- DHRS2 (dehydrogenase/reductase 2)
- APOC4 (apolipoprotein C4)
- ARHGEF16 (Rho guanine nucleotide exchange factor 16)
- EVA1B (eva-1 homolog B)
- CLINT1 (clathrin interactor 1)
- HIF1A (hypoxia inducible factor 1 subunit alpha)
- PXN (paxillin)
- LST1 (leukocyte specific transcript 1)
- DYRK2 (dual specificity tyrosine phosphorylation regulated kinase 2)
- ZNHIT6 (zinc finger HIT-type containing 6)
- ADSL (adenylosuccinate lyase)
- AP1M2 (adaptor related protein complex 1 subunit mu 2)
- DNPH1 (2'-deoxynucleoside 5'-phosphate N-hydrolase 1)
- HHLA1 (HHLA1 neighbor of OC90)
- BIRC5 (baculoviral IAP repeat containing 5)
- NR2C2 (nuclear receptor subfamily 2 group C member 2)
- CACNA1G (calcium voltage-gated channel subunit alpha1 G)
- ARTN (artemin)
- BET1 (Bet1 golgi vesicular membrane trafficking protein)
- KNOP1 (lysine rich nucleolar protein 1)
- CCNL2 (cyclin L2)
- ARID4A (AT-rich interaction domain 4A)
- RPAP1 (RNA polymerase II associated protein 1)
- CHD3 (chromodomain helicase DNA binding protein 3)
- CALCOCO1 (calcium binding and coiled-coil domain 1)
- FUBP1 (far upstream element binding protein 1)
- N4BP2L2-IT2 (N4BPL2 intronic transcript 2)
- ZSCAN12 (zinc finger and SCAN domain containing 12)
- SLC25A16 (solute carrier family 25 member 16)
- DPY19L2P2 (DPY19L2 pseudogene 2)
- BTC (betacellulin)
- ZNHIT2 (zinc finger HIT-type containing 2)
- DSG2 (desmoglein 2)
- TOP2A (DNA topoisomerase II alpha)
- DIAPH1 (diaphanous related formin 1)
- NR2E1 (nuclear receptor subfamily 2 group E member 1)
- MBNL1 (muscleblind like splicing regulator 1)
- CACYBP (calcyclin binding protein)
- KAZALD1 (Kazal type serine peptidase inhibitor domain 1)
- PUM2 (pumilio RNA binding family member 2)
- MELK (maternal embryonic leucine zipper kinase)
- ADD3 (adducin 3)
- PRB1 (proline rich protein BstNI subfamily 1)
- NUP62 (nucleoporin 62)
- CACNA1H (calcium voltage-gated channel subunit alpha1 H)
- CD36 (CD36 molecule (CD36 blood group))
- DEXI (Dexi homolog)
- CGGBP1 (CGG triplet repeat binding protein 1)
- DNAJC4 (DnaJ heat shock protein family (Hsp40) member C4)
- CES2 (carboxylesterase 2)
- DOCK6 (dedicator of cytokinesis 6)

Down-regulated or lower (81):
ACAA2 NRG1 IMPG1 KCNQ2 ASAH1 HMOX1 NQO2 CEP85 PREPL ARHGEF3 CYLD ADAMTS7 MAGOHB NOX4 RELB TCF12 BDH2 REEP4 BBS9 MYO1F SOS2 PTPN21 ZNF83 GPX1 NPM1
ARFGAP1 CD4 PPFIBP2 HUS1 IL12A OR2W1 RPA1 PRX CDKN3 PTMA MMP1 CDX1 ATP2C1 PPIA YRDC NPEPL1 FOXG1 GAS2 AOX1 TAF6 ARID4B CLOCK NPHP4 APEH RETREG2
GFPT1 TOMM34 DHRS9 ALDOB NPRL3 ALDH18A1 PPP1R14B PMEPA1 AURKA CCL5 TGM1 TJAP1 RREB1 EZH2 KLHL26 SYT1 LAP3 CAP1 SYT11 ABCF2 VEGFA TPI1 PSG1 AP3S2 DDR2
EHMT1 CYBB FGA KRIT1 NPAS2 SLCO5A1
